Organism: Homo sapiens
Source: CM4AI KOLF21J CRISPRi Gene Perturbation Atlas, Harmonizome

Up-regulated genes (263):
PFDN5, GRIA1, TMEM176A, OR5B21, CDH10, MISP, CENPW, ASGR2, RGS9BP, TPD52, GPR151, CYP2C19, ADRB1, PCDHB1, NTRK2, MPL, PADI6, POU2AF2, TRIP11, CCDC9B, SLCO1B3, GPR12, KCNU1, ANKRD40CL, CLDN9,
TRIM66, PRDM10, PGAP3, HDDC2, BLK, LRRN4CL, TAS2R43, XPO4, LETM2, SFTPB, NR1H4, GPRC5D, LY96, HNRNPM, NYAP2, MOSMO, TAS2R19, PPP1R3G, ABCC1, ZMYM2, MILR1, NPHS2, MYT1L, F7, DOK2,
NHLRC1, CCNL1, P2RY6, CALHM3, NIPAL4, ATP2B3, ERLN, TRIM9, H2AJ, FOXC2, SLC16A11, P2RX6, GPR35, LRRC3B, PLA2G2D, GANC, HYLS1, CRYBG2, CENPA, KHDC4, OR5A1, DNAJB6, TEK, RASSF8, PTP4A1,
GAD1, FAM25A, C8orf90, ANKRD63, TMEM132E, NRCAM, CNR2, IL40, HIGD2B, PMP2, RNF180, APIP, VSIG10L2, ASPA, SPMAP2L, SH2D1B, MOGS, PLN, ICAM5, STYXL2, GNB1, S100A3, PITPNM2, GLT6D1, DHTKD1,
GUCA1C, DDOST, FAM240A, SFXN3, TNR, HDHD3, GYS2, P2RX2, SLC38A8, ASB4, PRPF6, PRKRIP1, FMR1NB, REELD1, AQP8, RAB41, FETUB, KLHL6, PKP1, GPR62, CTXN2, NLRP3, TAF9B, P2RY13, RDH16,
THOC6, SPEF1, COIL, NEMF, RNF113B, SPMIP10, LITAFD, SLC5A9, TTYH3, VASP, PRSS54, SEMA3C, DAPK3, SERPINC1, GTF2A2, SLAMF1, PCDHA10, MAP3K7CL, HPCAL4, C19orf81, OR4D9, TIPE2, MEPE, CFI, MYH8,
NRN1, MATN4, TCHH, LMAN1L, HLA-DOB, BTBD16, NME4, SEPTIN9, PDZD9, C7orf78, ZSCAN1, TSNARE1, TMEM272, SCIMP, ZNF566, NKX6-2, C19orf38, CFAP53, CLEC14A, LILRB3, DNAJC5B, TMEM126A, ZNF503, IL23R, LGALS14,
FMO2, DCUN1D1, ELFN2, SPINK14, PSMG1, OSMR, NAT16, GAL3ST2, DMRT1, DLK2, TCF12, ANXA10, WFDC8, ZNF441, SKOR2, FCER1A, HLA-G, TNFSF10, C18orf63, STKLD1, SBSN, ZC3H11B, GPR179, TNFSF13, TBCK,
VTCN1, HNF4A, SLC6A12, CACNG3, SIX1, LRRC24, ENTPD1, TMPRSS11D, CIAO3, OXT, KRT3, SLC25A45, HVCN1, RBP2, UPB1, MINAR2, CLEC19A, BUD13, CROCC2, EIF4ENIF1, FXYD2, ADAM18, NOXRED1, ABRA, TAS1R1,
ATG2B, PDZRN4, ADRA2A, TMEM121, ZNF132, GALNT15, PRR22, MUC7, AMIGO3, LDB2, MYH7, BNIP1, CELF1, ASCL5, CNTNAP3C, RBM47, LAMC2, SMIM32, TEP1, ZPBP, IL7R, H2BC1, VWDE, BARX2, ISLR2,
SHOX2, C2orf78, TSPAN8, DNAJC27, GGT6, CYP19A1, RAB31, ERVV-2, DDC, SNAI2, PRSS55, SPATA31H1, CHRNA10

Silenced gene: DDX19A
